# Increased or decreased cancer cell sensitivity to activated cytotoxic T lymphocytes in 4T1, cytotoxic T lymphocytes (CTLs)

Organism: Mus musculus
Source: BioGRID ORCS
Library: mTKO (mouseTKO) (CRISPRn, knockout, Cas9)
Format: Pool, positive and negative selection
Genes scored: 19011
Analysis: DrugZ
Hit criterion: Score.2 (FDR) < 0.05
Study: Lawson KA (2020), PMID 32968282

Genes with a positive z-score confer resistance to cytotoxic T lymphocytes upon KO. Genes with a negative score confer sensitivity to cytotoxic T lymphocytes upon KO.

Hits (243):
Mapk1 Adar Shoc2 Cflar Vps4b Emc8 Surf4 Uros Gpaa1 Med24 Med12 Med15 Xrn1 Dnajc13 Gale Pigu Gnpnat1 Ikbkb Taf6l Tnfaip3 Med23 Spcs1 Ric8a Raf1 Med18
Med16 Med14 Emc4 Ippk Traf2 Scaf4 Pcbp2 Rbm7 Edc4 Pdcd10 Med17 Pigk Tmem127 Psmb8 Rbm25 Ing2 E2f3 Zc3h4 Uxs1 Sap18 Dcp1a Socs1 Ppp1ca Klf5 Atg9a
Vps13a Prss58 Atg101 Trpm7 Wwp2 Pkn2 Rrs1 Vps35 Tm2d2 Fitm2 Hira Ikbkg Hsph1 Pigs Sephs1 Supt20 Pmm2 Tada1 Ppcdc Npm1 Mgat1 Med10 Vps16 Srrt Atad1
Mettl3 Daglb Dicer1 Dnttip1 Hdac1 Vps29 Rbm28 Cdc37 Ccz1 Stoml2 Sost Samd4b Tomm22 Med4 Hsp90ab1 Yap1 Ppp2r2a Dnajb9 Gm6408 Brat1 Cenpx Mpdu1 Nexn F8a Eef2kmt
Nasp H1f10 Rb1cc1 Gpi1 Pcnp Ier5l Rmi2 Dvl3 Dimt1 Mbd3 Flad1 Lsg1 Dhx15 Fbxo40 Ppp1r8 Cnot9 Rcc1l Alg8 Wdr82 Stpg1 Eif2b4 Efna2 Pan2 Rrp8 Klf13
Rpl28 Rbm34 Ube2b Tab2 Naa60 Or2c1 Pigt Tgfbr3l Upf2 Leprotl1 Stk38l Zfp593 Pp2d1 Bcl10 Nid1 Ppil1 Thoc6 9030612E09Rik Gabbr1 Sp1 Neurog3 Arsk 9430038I01Rik Msrb1 C4b
Coch Tcp11 Hcfc2 Fbxw7 Trip10 Tyk2 Meaf6 2810021J22Rik Eif4e Mfn1 Tmed10 Stk38 Spink10 Cldn11 Thbs4 Arf6 Fas Slco1a5 Vezf1 Ndc1 Tnfrsf1a Srsf7 Cct3 Hmox1 Trim30d
Srsf5 Ifnar2 Dnah7c Pygl Tafazzin Ttc32 Naa25 Nars1 Sppl3 Stat2 Matr3 Nhlrc2 Man1a2 Prpf19 Kdelr2 Aass Abhd16a Mllt10 Kat6a Recql4 Hdgfl2 H2-K1 Sel1l Kat7 Ube2j1
Dph6 Cul3 Ptpa G3bp1 Dph5 Ces1d Irf9 Has1 Ifnar1 Irf1 Eif2ak2 E4f1 Tmed2 Eny2 Mtf1 Pdap1 Pdia3 Zcchc14 Naa35 Cxxc1 Calr Eif3h Eif4g2 Cramp1 Denr
Brpf1 Nxt1 Ube2g2 Erp44 Mogs Men1 Erap1 Kmt2a B2m Tapbp Dot1l Tap1 Tap2 Jak2 Ifngr2 Ifngr1 Stat1 Jak1

Cells: 4T1 (Breast Adenocarcinoma Cell Line)
Setup: T cell exposure, 14 Days, cytotoxic T lymphocytes (CTLs)
Phenotype: cell proliferation
